# Tropisetron-100 mg/kg in CMC-Rat-Liver-5d

Organism: Rattus norvegicus
Source: Enrichr library DrugMatrix
Set type: genes differentially expressed in rat or human cells and tissues after a compound
Resource: https://ntp.niehs.nih.gov/drugmatrix/

Up-regulated or higher (316):
Aadac Abcb11 Abhd2 Abhd8 Abi1 Acaa1b Acadl Acads Acadvl Ace Acly Acsl4 Acss2 Adh1c Aif1 Aifm1 Alad Alb Amfr Amigo3 Ang Apcs Apoa1 Apoa2 Apoa5
Apoc1 Apoo ARD1 Arhgef3 Arid1a Arl1 Arl4a Asgr2 Asic3 Aspg Atp13a1 Atp1b1 Atp5mc1 Atp5mf Atp5po Avpr1a Baat Babam2 Bud31 C18h18orf32 C4bpb C9h2orf69 Cavin3 Cd302 Cd74
Cdc42ep4 Cebpa Cela1 Chka Chst10 Churc1 Cib1 Cldn3 Clpp Clu Cmc1 Cnppd1 Col18a1 Comt Cope Cops4 Cops9 Copz1 Cox19 Cox7b Cpn1 Cpt1a Cstb Ctsh Ctsl
Cyb5a Cyp1a1 Cyp1a2 Cyp2a2 Cyp2c22 Cyp2c6 Cyp3a18 Cyp51 Cyp7a1 Ddc Ddx1 Decr1 Depp1 Dnajc15 Dpp4 Dus1l Dynll2 Eef1b2 Eef2 Egfr Ehhadh Eif2s1 Eif2s2 Eif3g Eif5
Emc2 Emc3 Enc1 Epb41l5 Erp29 Etf1 F5 Fasn Fmo5 Furin Gabarap Gc Gck Gda Ghdc Glyatl2 Gpr176 Grpel1 Gstp1 Gstt3 Haao Hmga2 Hprt1 Idi1 Il6r
Immt Isca2 Isyna1 Itih4 Itpa Ivd Katnbl1 Kcna2 Khk Klf9 Kmt2b Lamp1 Ldha Lman1 Lmbrd1 LOC302085 LOC366772 Lrp1 Mag Map2k5 Mat1a Mbd3 Mfsd2a Micos10 Mmp14
Mrpl11 Mrpl15 Mrpl16 Mrpl17 Mrpl32 Mrpl43 Mrps14 Mrps16 Mrps24 Mrps35 Mrps5 Msmo1 Mvd Mvk Napa Naxe Ndufa10l1 Ndufa5 Ndufaf8 Ndufb11 Ndufb8 Nifk Nit1 Nlgn2 Nme1
Nob1 Nop9 Npc2 Nqo1 Nr1h3 Nr1h4 Nsa2 Nsun2 Ntmt1 Nudt4 Nupr1 Pabir1 Pah Pbld1 Pccb Pdcd2 Pdk1 Pdzd11 Pebp1 Pecr Perp Pfdn1 Pfkfb1 Pgap6 Pgcka1
Phpt1 Pitpnb Pkdcc Pklr Pkp2 Plekhf1 Plpp3 Pmpca Pnpla2 Polg2 Ppa1 Ppan Proc Prodh2 Psma2 Psma6 Psmb10 Psmb3 Psmc1 Psmc4 Psmd13 Psmd3 Psmd4 Psmd6 Psme1
Puf60 Pxmp2 Rab11a Rab38 Rab5if Rarres2 Rcl1 Rdh11 Retsat Rex1bd RGD1561181 RGD1565157 Rnd2 Rnf128 Rnf8 Rnls Rpl10 Rpl10a Rpl12 Rpl32 Rpl39 Rps10 Rps11 Rps15 Rps19
Rps20 Rps6 Rpsa Rrp7a Sar1b Sars1 Sc5d Scarb1 Sdc2 Sdf2l1 Sds Serpina3c Serpina3m Serpina3n Serping1 Serpini2 Sgta Shmt2 Slc22a18 Slc25a25 Slc38a2 Smim26 Snw1 Snx5 Spp2
Ssx2ip Stat3 Sub1 Tacr1 Tars1 Tbca Tceal8 Timm13 Tln2 Tmed9 Tmem126a Tmem205 Tmem214 Tmem50a Tmem97 Tnfrsf12a Tob2 Trak1 Trim11 Tsku Tst Ttc1 Ttn Ube2b Ube2g2
Ube2l6 Ubl4a UGT1A6 Urah Use1 Usp3 Utp3 Uxt Vamp4 Vdac3 Vps29 Vps51 Vps9d1 Washc3 Zfand6 Zfhx4

Down-regulated or lower (284):
Acadm, Acox1, Acsl1, Acta2, Acy1, Adora3, Adtrp, Auh, Akr1d1, Akr7a3, Alas2, Aldh3a2, Aldh6a1, Amacr, Ankrd13c, Anp32a, Anp32e, Apoe, Arap1, Arhgef19, As3mt, Asgr1, Atf3, Atp5f1a, Atp5mc2,
Baz1b, Bcap31, Bckdhb, Bkgd, Btg2, C10h5orf15, C13h1orf115, C1h19orf12, C1qc, C3, C5h1orf210, Ca3, Canx, Ccdc126, Ccdc47, Ccl6, Cd14, Cd63, Cdh1, Cdh17, Cdo1, Ces1c, CES5, Cfi, Cisd3,
Clec4f, Coa5, Cox5a, Cp, Cpb2, Crym, Cth, Ctsc, Cxxc5, Cyp2c11, Cyp2e1, Cyp3a23-3a1, Cyp4f6, Dab2ip, Dgat2, Dhtkd1, Dmgdh, Dnajc3, Dnase1l3, Dnpep, Dpys, Dsp, Dstn, Dusp11, Ece1,
Echdc2, Eci3, Ei24, Eif4a1, Eif4e2, Emc10, Enpep, Ephx1, Ephx2, Esd, Etfb, Fabp1, Fabp7, Fads1, Fah, Fam120a, Fbp1, Fcna, Fetub, Fgb, Fh, Fmo1, Fos, Ftcd, Fth1,
G0s2, Gadd45a, Gamt, Gbe1, Gckr, Gclc, Glrx3, Glul, Gnmt, Grhpr, Gsta2, Gstm1, Hal, Hao2, Havcr1, Hectd1, Hibadh, Hp, Hsd17b10, Hsd17b6, HSD3B, Hspa5, Hspa8, Icam1, Id2,
Ier2, Insig2, Itih3, Jun, Kank1, Kdelr2, Klf6, Pnp, Kynu, Lamp2, Lamtor1, Lamtor2, Laptm4b, Lcat, Ldhal1, Lipc, LOC100125365, LOC685548, Lrpprc, Lsm5, Mal2, Manf, Mbl1, Mgat4b, Mgmt,
Mgst1, Mogs, Mpc1, Mpp1, Mrfap1, Mrpl28, Mrps25, Msrb1, Mst1, Mtarc2, Mxd4, Naxd, Ndfip1, Ndufb10, Ndufb7, Nedd4, Nedd4l, Nfe2l2, Nipsnap3a, Nit2, Notch2, Nptxr, Nrep, Oaf, Os9,
Osgin1, Otc, P4hb, Park7, Pcbp1, Pck1, Pdia3, Pdia4, Pdia5, Pdlim5, Pemt, Pgrmc1, Pgrmc2, Phb2, Pigr, Plcg1, Plg, Plk2, Pmvk, Pnrc1, Pc, Pon1, Pon2, Popdc2, Ppp1r3c,
Prdx1, Prelid1, Prkd3, Prodh1, Prph, Psenen, Psmb4, Psmd2, Pyroxd2, Rab29, Ran, Rbp1, Reep6, Rfc1, RGD1565889, Rida, Rmnd5a, Rnase4, Rnf10, Rnf130, Rpl23, Rpl6, Rps17, Rreb1, RT1-DMb,
Sdcbp, Sdf4, Sdhb, Selenbp1, Selenop, Septin9, Serp1, Serpina10, Slc10a1, Slc19a2, Slc22a1, Slc27a2, Slc29a1, Slc34a2, Slc39a8, Slco2b1, Smad5, Smim14, Snrnp27, Snx3, Sod1, Sorbs2, Sparc, Sptbn1, Stac3,
Stat2, Stmn1, Suclg1, Sult1a1, SULT1C1, Sult1e1, Sult2a1, Tagln2, Tarbp2, Tfrc, Tgoln2, Thap3, Tm9sf2, Tmbim6, Tmed2, Tmem150a, Tmem176a, Tmem256, Tpt1, Tram1, Trib1, Tsc22d1, Tsen34, Tspan31, Ttc13,
Txn1, Ugp2, Ugt2b15, Upb1, Uqcrh, Vtn, Xcl1, Ypel3, Zfp36l1
